Nicotine-75 mg/kg in Water-Rat-Brain-3d
Rattus norvegicus, Enrichr library DrugMatrix

Set type: genes differentially expressed in rat or human cells and tissues after a compound
Resource: https://ntp.niehs.nih.gov/drugmatrix/

Up-regulated or higher (249):
A2m Abca2 Abcf2 Acly Acss2 Acta2 Adnp Agt Aifm3 Aldoc Ank2 Ankrd13c Apod Aqp4 Araf Arhgap21 Arhgap39 Arid2 Atp1b1 Atp5f1d Atp5mc3 Atp5mf Atp5pb Atp5po Axin1
Bach1 Baz1b Brpf1 Bsg Btbd3 C17h6orf62-ps1 C19h1orf198 C1qtnf4 Ca8 Cadps2 Camk2b Camk2g Cbln1 Ccdc136 Cdipt Cerk Chd7 Cic Ckap5 Cnksr2 Cnot10 Cnot2 Cnp Col9a2 Copa
Cox5a Cpne9 Cul3 Cxxc5 Dab2ip Dbndd2 Dennd5a Desi2 Dhx16 Dlc1 Dlg1 Dnaaf9 Dot1l Dstn Dyrk2 Efr3a Eif4g2 Eif5 Elavl3 Enpp2 Fam107a Fam89b Fbxw11 Fbxw5 Fez1
Fgfr2 Gabbr1 Glmp Glod5 Glul Gng3 Grin2c Hectd1 Hipk1 Hmga2 Hnrnpm Hpcal1 Hr Igfbp2 Igfbp5 Il16 Ilk Inpp5a Ints13 Itga7 Itm2c Kat2b Kif2a Klc2 Kmt2b
Lage3 Laptm4b Lgi3 Lhfpl6 LOC100125365 LOC690109 Lrp1 Ltap1 Lzts2 Mag Map2k1 Map3k12 Mast4 Mat2b Mier1 Miga2 Mpnd Msl2 Mtss1 Mtus1 Mxd4 Myadm Myh9 Myl3 Ncoa1
Ndufb11 Ndufb8 Ndufs7 Nedd4 Nefm Neurod1 Nherf1 Nisch Nlgn2 Nop10 Notch2 Nrbp2 Nrep Numa1 Osgep Pan3 Pcbp4 Pecr Pfdn1 Phb2 Phpt1 Pias1 Pip5k1b Pip5k1c Pitpnm1
Pkp4 Plcxd3 Pmp22 Popdc2 Prdx2 Prph Plp1 Pts Purg Rack1 Rad23b Rap1gap Rbp1 Rdh14 Reln Rere Rfx7 RGD1561181 Rhot1 Rims1 Rmnd5a Rpl10 Rpl10a Rpl29 Rpl32
Rpl35a Rps11 Rps17 Rps3a Sar1b Schip1 Scn1b Selenom Selenop Septin4 Serpini1 Sert1 Sesn1 Setd1a Sf3b2 Sf3b3 Shank3 Slc12a5 Slc19a1 Slc4a4 Slc6a1 Slc6a18 Slu7 Smad5 Smg1
Smim8 Smpd1 Snrnp200 Snrpel1 Sorbs1 Sostdc1 Sparc Sparcl1 Sptbn1 Srsf11 Svip Sympk Syne1 Synj1 Syt4 Tcf4 Tff3 Tgoln2 Thtpa Timcc Timp4 Tle2 Tmed7 Tmem184b Tmem50a
Tmem59l Tob2 Tpd52l1 Trak1 Tspan9 Txnip Uba2 Uqcrh Urod Use1 Usp14 Usp33 Vmp1 Vps29 Vsnl1 Vwa3b Wbp2 Ythdf3 Zfp180 Zfp219 Zfp330 Zfp644 Zmiz2 Zwint

Down-regulated or lower (351):
Acsl3, Acsl4, Adora2a, Adra1b, Auh, Akap11, Akr1a1, Alas1, Alcam, Anapc11, Ankmy2, Ankra2, Anxa5, Ap1ar, Ap2m1, Apc, Apoe, Arf3, Arf5, Arhgef3, Arl2bp, Arl8a, Arl8b, Armcx2, Arpc1a,
Arpp21, Atp1a3, Atp2b1, Atp5mc1, Atp6v0b, Atp6v0e2, Atp6v1c1, Babam2, Baiap2, Banf1, Bap1, Bcas2, Bex3, Bpgm, Bri3, Btbd10, C18h18orf32, Cabp1, Cacna2d1, Cacna2d3, Cacnb3, Calb1, Calm3, Camk2a, Camk2n1,
Canx, Cavin3, Ccdc28a, Ccng1, Cdc42, Cdc50a, Celf3, Chd3, Chmp5, Chst2, Cnot8, Cnpy3, Cog3, Coprs, Cops9, Copz1, Cotl1, Cox17, Cox7a2l, Cplx2, Crym, Csde1, Csrp1, Ctbp1, Ctnnbl1,
Ctsd, Ctss, Ctxn1, Cx3cl1, Cxcl12, Dctn5, Ddn, Ddx24, Ddx27, Ddx6, Dkk3, Dlgap4, Dnajc8, Dpcd, Dpm2, Dynll1, Dynlt3, Egr4, Elfn2, Enc1, Epha4, Epha5, Faap24, Fabp7, Faim2,
Fam76a, Fbh1, Fdx2, Fkbp1a, Fth1, Fyttd1, G3bp2, Gadd45gip1, Galnt11, Galnt2, Gap43, Gars1, Gda, Gdi2, Gldc, Gnao1, Gnb1, Gnptg, Gpc1, Gpm6b, Gpr85, Gpr88, Gria2, Guk1, Hdac11,
Hmgn1, Hmgn3, Hp1bp3, Hpca, Hrg, Hrh3, Hrk, Hspa5, Hspa8, Hspe1, Htra1, Ibsp, Id2, Ift38, Impact, Ip6k1, Isyna1, Itih3, Kansl3, Kcna2, Kctd1, Kiaa1191, Kifap3, Kifbp, Klc1,
Pnp, Lamp1, Lamtor2, Ldha, Ldhal1, Ldhb, Lin7b, Lmo4, LOC120102456, LOC685548, Lypla2, Lyrm1, Macir, Maf1, Mal2, Manbal, Maob, Map1b, Map2k5, Mapk1, Mapk8ip1, Mapt, Marcks, Marcksl1, Marf1,
Matk, Mcee, Med10, Meg3, Mmd2, Mob4, Mrfap1, Mrps25, Mrps35, Msmo1, Mt3, Mtpn, Myo5b, Ncald, Ncdn, Ndfip1, Ndrg4, Ndufa10l1, Ndufaf8, Ndufb10, Ndufb5, Ndufv2, Negr1, Nek7, Nell2,
Nipsnap1, Nit1, Nme1, Nop53, Nptxr, Npy, Nrsn1, Nsf, Nsmf, Nudt16l1, Nudt3, Nudt4, Pabir1, Pcp4l1, Pde10a, Peli1, Penk, Pgk1, Pgm2l1, Pgrmc1, Pi4ka, Pianp, Pkig, Pld2, Plk2,
Plpp3, Pmvk, Pnck, Pole4, Ppa1, Ppp1cb, Ppp1r12c, Ppp1r1b, Ppp1r9b, Ppp2cb, Ppp2r5e, Ppp3ca, Prpf6, Prps1, Psat1, Psma1, Psma4, Psma5, Psmb7, Psmc2, Psmc5, Psmd13, Psmd2, Psmd3, Psmd4,
Psmd6, Ptgds, Ptprj, Ptprn2, Puf60, Pum2, Rab26, Rab3a, Rabep1, Ramp1, Ran, Rasl10a, Rasl10b, Resf1, Retsat, Rheb, Rpl12, Rpl21, Rpl39, Rpl6, Rps10, Rps15, Rps6, Rps8, Rpsa,
Rraga, Rrp7a, Rtn1, S100a13, S100b, Sae1, Samm50, Sccpdh, Scd2, Scg5, Scn4a, Scp2, Sdhb, Selenow, Serp1, Sh3bgrl3, Sirt5, Slc12a2, Slc17a7, Slc25a4, Slc35e3, Slc9d1, Smim48, Sncb, Snn,
Snrnp27, Snw1, Sod1, Son, Sorbs2, Spetex2gl1, Spop, Sptbn2, Srsf5, Sst, Stard7, Stmn1, Stmn2, Strn4, Sub1, Sugp2, Sumo3, Syt11, Syt17, Syt5, Tac1, Thra, Tmem147, Tmem14c, Tnfsf12,
Tollip, Tomm20, Tomm22, Tpt1, Trappc2, Trappc5, Tsc22d1, Tspyl4, Tubb4b, Txndc15, Tyro3, Ube2b, Ubqln1, Ubr4, Usp5, Vdac2, Vdac3, Vipr1, Vps72, Wdr12, Wdr83os, Wsb2, Yju2b, Ywhag, Ywhah,
Zeb1
